BRD-A15131297_Benazepril hydrochloride_HCC515_24.0_h_10.0_um
Homo sapiens, Harmonizome dataset LINCS L1000 CMAP Signatures of Differentially Expressed Genes for Small Molecules

Set type: small molecule perturbation
Association: gene-small molecule associations by differential expression of gene following small molecule perturbation
Measurement: gene expression by L1000 assay

Increased expression (125):
- ALDH5A1 (aldehyde dehydrogenase 5 family member A1)
- NEB (nebulin)
- RGCC (regulator of cell cycle)
- FRZB (frizzled related protein)
- TRD (T cell receptor delta locus)
- CA4 (carbonic anhydrase 4)
- CCN2 (cellular communication network factor 2)
- PDE4B (phosphodiesterase 4B)
- IGKC (immunoglobulin kappa constant)
- ADM (adrenomedullin)
- SELENBP1 (selenium binding protein 1)
- MMP2 (matrix metallopeptidase 2)
- H2AC6 (H2A clustered histone 6)
- AMT (aminomethyltransferase)
- MS4A12 (membrane spanning 4-domains A12)
- TBXA2R (thromboxane A2 receptor)
- HSP90AB1 (heat shock protein 90 alpha family class B member 1)
- PEG10 (paternally expressed 10)
- PCK1 (phosphoenolpyruvate carboxykinase 1)
- HSPA4 (heat shock protein family A (Hsp70) member 4)
- CITED2 (Cbp/p300 interacting transactivator with ED-rich tail 2)
- HOPX (HOP homeobox)
- RTN1 (reticulon 1)
- H3C10 (H3 clustered histone 10)
- FBLN1 (fibulin 1)
- CEACAM1 (CEA cell adhesion molecule 1)
- MSMB (microseminoprotein beta)
- CLCA4 (chloride channel accessory 4)
- CASP1 (caspase 1)
- NELL2 (neural EGFL like 2)
- HSD11B2 (hydroxysteroid 11-beta dehydrogenase 2)
- CA2 (carbonic anhydrase 2)
- CD55 (CD55 molecule (Cromer blood group))
- CD74 (CD74 molecule)
- ADAT1 (adenosine deaminase tRNA specific 1)
- MATN2 (matrilin 2)
- IFITM1 (interferon induced transmembrane protein 1)
- TTN (titin)
- PYCARD (PYD and CARD domain containing)
- HBB (hemoglobin subunit beta)
- FZD5 (frizzled class receptor 5)
- ANOS1 (anosmin 1)
- CYTIP (cytohesin 1 interacting protein)
- INSM1 (INSM transcriptional repressor 1)
- EFNB3 (ephrin B3)
- TMSB15A (thymosin beta 15A)
- ATP6V1D (ATPase H+ transporting V1 subunit D)
- MYBL1 (MYB proto-oncogene like 1)
- HLA-DPA1 (major histocompatibility complex, class II, DP alpha 1)
- UBE2J1 (ubiquitin conjugating enzyme E2 J1)
- CDK14 (cyclin dependent kinase 14)
- CLDN8 (claudin 8)
- DAXX (death domain associated protein)
- NVL (nuclear VCP like)
- GSTA1 (glutathione S-transferase alpha 1)
- PDZK1IP1 (PDZK1 interacting protein 1)
- SUPV3L1 (Suv3 like RNA helicase)
- FILIP1L (filamin A interacting protein 1 like)
- HLA-DQA1 (major histocompatibility complex, class II, DQ alpha 1)
- ITM2C (integral membrane protein 2C)
- AQP3 (aquaporin 3 (Gill blood group))
- TRAP1 (TNF receptor associated protein 1)
- CAP2 (cyclase associated actin cytoskeleton regulatory protein 2)
- FCGBP (Fc gamma binding protein)
- COL3A1 (collagen type III alpha 1 chain)
- CELSR1 (cadherin EGF LAG seven-pass G-type receptor 1)
- FGFR2 (fibroblast growth factor receptor 2)
- ALDH3A2 (aldehyde dehydrogenase 3 family member A2)
- CD40 (CD40 molecule)
- PLBD1 (phospholipase B domain containing 1)
- IGKV4-1 (immunoglobulin kappa variable 4-1)
- CCL5 (C-C motif chemokine ligand 5)
- NXN (nucleoredoxin)
- BBOX1 (gamma-butyrobetaine hydroxylase 1)
- TMEM158 (transmembrane protein 158)
- MT1F (metallothionein 1F)
- RAI14 (retinoic acid induced 14)
- CDC42EP3 (CDC42 effector protein 3)
- DCN (decorin)
- FZD1 (frizzled class receptor 1)
- COG7 (component of oligomeric golgi complex 7)
- BANK1 (B cell scaffold protein with ankyrin repeats 1)
- AZGP1 (alpha-2-glycoprotein 1, zinc-binding)
- 1060P11.3
- CKB (creatine kinase B)
- CDC50B (cell division cycle 50 P4-ATPase accessory subunit B)
- H2BC5 (H2B clustered histone 5)
- ZNF395 (zinc finger protein 395)
- CA1 (carbonic anhydrase 1)
- JCHAIN (joining chain of multimeric IgA and IgM)
- ID4 (inhibitor of DNA binding 4)
- GJA1 (gap junction protein alpha 1)
- LUM (lumican)
- TFAP2A (transcription factor AP-2 alpha)
- FHL1 (four and a half LIM domains 1)
- RAB21 (RAB21, member RAS oncogene family)
- CTNND1 (catenin delta 1)
- TACSTD2 (tumor associated calcium signal transducer 2)
- PIK3CA (phosphatidylinositol-4,5-bisphosphate 3-kinase catalytic subunit alpha)
- PLIN2 (perilipin 2)
- HLA-DRA (major histocompatibility complex, class II, DR alpha)
- H1-2 (H1.2 linker histone, cluster member)
- TCEAL2 (transcription elongation factor A like 2)
- NIBAN1 (niban apoptosis regulator 1)
- CPE (carboxypeptidase E)
- H2AZ2 (H2A.Z variant histone 2)
- TNFSF10 (TNF superfamily member 10)
- CEACAM7 (CEA cell adhesion molecule 7)
- H2BC21 (H2B clustered histone 21)
- ARG2 (arginase 2)
- LPAR6 (lysophosphatidic acid receptor 6)
- PLPP3 (phospholipid phosphatase 3)
- COL1A2 (collagen type I alpha 2 chain)
- CLIC3 (CLIC family member 3)
- EGFL6 (EGF like domain multiple 6)
- VEGFA (vascular endothelial growth factor A)
- PCK2 (phosphoenolpyruvate carboxykinase 2, mitochondrial)
- FABP4 (fatty acid binding protein 4)
- IGHM (immunoglobulin heavy constant mu)
- EZR (ezrin)
- CASP10 (caspase 10)
- CD24 (CD24 molecule)
- PLA2G4A (phospholipase A2 group IVA)
- ATF3 (activating transcription factor 3)
- DIPK1A (divergent protein kinase domain 1A)

Decreased expression (51):
ABHD2, AGR2, AREG, ARL6IP5, AXL, BEX3, BIK, BMI1, BST2, CCL18, CCND1, CD163, CDH2, CDKN2A, CNOT4, COL10A1, CST3, CXCL5, CXCL8, ELK3, ETV1, GFUS, GNAI1, GOLGA8A, HOXC6,
IL6R, KMT5B, LTBP3, MAP1B, MRPS16, MRPS30, MTDH, MYLK, NPY, PCDH9, PIK3R1, PLAU, PRSS2, RPS11, RPS26, SCD, SET, SFN, SGCB, SLC20A1, SMAD2, SRSF7, THBS4, TNFRSF10B, TSPAN8,
ZCCHC24
